glycocholic acid-6716
Homo sapiens, Harmonizome dataset CMAP Signatures of Differentially Expressed Genes for Small Molecules

Set type: small molecule perturbation
Association: gene-small molecule associations by differential expression of gene following small molecule perturbation
Measurement: gene expression by microarray

Increased expression (99):
- TTLL3 (tubulin tyrosine ligase like 3)
- ABCC6 (ATP binding cassette subfamily C member 6)
- GLRA3 (glycine receptor alpha 3)
- RPH3AL (rabphilin 3A like (without C2 domains))
- N4BP2L1 (NEDD4 binding protein 2 like 1)
- SERPINB3 (serpin family B member 3)
- PPP1R1A (protein phosphatase 1 regulatory inhibitor subunit 1A)
- SUGP1 (SURP and G-patch domain containing 1)
- F7 (coagulation factor VII)
- TRAT1 (T cell receptor associated transmembrane adaptor 1)
- RPL14 (ribosomal protein L14)
- TLX2 (T cell leukemia homeobox 2)
- UBE2I (ubiquitin conjugating enzyme E2 I)
- DCLK2 (doublecortin like kinase 2)
- PTGER3 (prostaglandin E receptor 3)
- IZUMO4 (IZUMO family member 4)
- AKAP13 (A-kinase anchoring protein 13)
- KIF25-AS1 (KIF25 antisense RNA 1)
- PQBP1 (polyglutamine binding protein 1)
- CHRM5 (cholinergic receptor muscarinic 5)
- HECW1 (HECT, C2 and WW domain containing E3 ubiquitin protein ligase 1)
- FOXO4 (forkhead box O4)
- WT1-AS (WT1 antisense RNA)
- MBD2 (methyl-CpG binding domain protein 2)
- EML2 (EMAP like 2)
- BEGAIN (brain enriched guanylate kinase associated)
- PAX8 (paired box 8)
- IBSP (integrin binding sialoprotein)
- ASIC2 (acid sensing ion channel subunit 2)
- VLDLR (very low density lipoprotein receptor)
- OR1G1 (olfactory receptor family 1 subfamily G member 1)
- HEMK1 (HemK methyltransferase 1, mitochondrial release factors N(5)-glutamine)
- SARDH (sarcosine dehydrogenase)
- PRKACG (protein kinase cAMP-activated catalytic subunit gamma)
- PADI1 (peptidyl arginine deiminase 1)
- CASS4 (Cas scaffold protein family member 4)
- CACNG4 (calcium voltage-gated channel auxiliary subunit gamma 4)
- ARHGEF16 (Rho guanine nucleotide exchange factor 16)
- PKD1L1-AS1 (PKD1L1 antisense RNA 1)
- SOX21 (SRY-box transcription factor 21)
- ONECUT2 (one cut homeobox 2)
- KRT14 (keratin 14)
- CXXC4 (CXXC finger protein 4)
- PTGER1 (prostaglandin E receptor 1)
- ADCY2 (adenylate cyclase 2)
- CPN2 (carboxypeptidase N subunit 2)
- LOC284244
- ADGRL3 (adhesion G protein-coupled receptor L3)
- JAK3 (Janus kinase 3)
- SLC9A8 (solute carrier family 9 member A8)
- FBXO41 (F-box protein 41)
- CTSF (cathepsin F)
- SLC26A1 (solute carrier family 26 member 1)
- MAG (myelin associated glycoprotein)
- PDLIM3 (PDZ and LIM domain 3)
- LIMD1 (LIM domain containing 1)
- DNAI4 (dynein axonemal intermediate chain 4)
- EFR3B (EFR3 homolog B)
- VASH1 (vasohibin 1)
- PDE4DIP (phosphodiesterase 4D interacting protein)
- PCDHA5 (protocadherin alpha 5)
- RNASE2 (ribonuclease A family member 2)
- TIMP4 (TIMP metallopeptidase inhibitor 4)
- ERG (ETS transcription factor ERG)
- HLA-DOA (major histocompatibility complex, class II, DO alpha)
- CLMN (calmin)
- RNLS (renalase, FAD dependent amine oxidase)
- UST (uronyl 2-sulfotransferase)
- AQP4 (aquaporin 4)
- RUNX1 (RUNX family transcription factor 1)
- PCDHGA10 (protocadherin gamma subfamily A, 10)
- VCX2 (variable charge X-linked 2)
- FGFR1 (fibroblast growth factor receptor 1)
- PDE11A (phosphodiesterase 11A)
- IBA57 (iron-sulfur cluster assembly factor IBA57)
- PHF14 (PHD finger protein 14)
- CACNA2D2 (calcium voltage-gated channel auxiliary subunit alpha2delta 2)
- ADAM20 (ADAM metallopeptidase domain 20)
- GRIK5 (glutamate ionotropic receptor kainate type subunit 5)
- TMEM140 (transmembrane protein 140)
- KCNE2 (potassium voltage-gated channel subfamily E regulatory subunit 2)
- CISH (cytokine inducible SH2 containing protein)
- THTPA (thiamine triphosphatase)
- PKNOX2 (PBX/knotted 1 homeobox 2)
- TRPM3 (transient receptor potential cation channel subfamily M member 3)
- COL5A1 (collagen type V alpha 1 chain)
- SCRT1 (scratch family transcriptional repressor 1)
- REPS1 (RALBP1 associated Eps domain containing 1)
- GH1 (growth hormone 1)
- DSCAM (DS cell adhesion molecule)
- ZFP30 (ZFP30 zinc finger protein)
- SLC9A2 (solute carrier family 9 member A2)
- RAPGEFL1 (Rap guanine nucleotide exchange factor like 1)
- GLP1R (glucagon like peptide 1 receptor)
- RUNX1T1 (RUNX1 partner transcriptional co-repressor 1)
- DPEP2 (dipeptidase 2)
- PYY (peptide YY)
- CHRNA10 (cholinergic receptor nicotinic alpha 10 subunit)
- SLC5A5 (solute carrier family 5 member 5)

Decreased expression (99):
OPA3, CUEDC1, H2AC17, CHM, CEL, SENP2, LRRC61, LSM7, POLL, LRRC37A3, USP19, GPNMB, IFI6, SLC4A3, SERPIND1, PDK4, ERMP1, TMEM156, EIF2S3, ATAD5, MCC, MICAL1, ADCY6, IRAK4, GJC1,
C8ORF60, FNTB, TSPAN1, STAG3L4, MPDU1, THRAP3, NT5M, LYPD3, SPEG, SLC29A1, CCP110, SLC39A1, S100A3, FABP4, FAM204A, FAAP24, UTRN, RABEP1, SH3TC2, B3GNT2, ULBP2, DEF6, PLEKHF1, KRT8P12, WDR62,
STK16, PARPBP, MED18, GTF3C5, ARHGAP10, H2BC12L, DRC9, HELZ, MRPS18C, PRKX, APOBEC3C, SLC27A5, ZBTB6, IPO8, ACAD8, THBS3, NDP, ALDH18A1, GTF2I, MANBA, ABHD17B, SMAD7, OAS3, SPAG7, ZNF215,
FER, ADPRM, DOCK1, CPAP, ZNF510, CCNJL, THOC6, HMOX1, PDE12, MBTD1, MOCS3, POLR2F, AP1AR, CWF19L1, TXLNG, ZMAT5, MBTPS2, TNKS2, MMP13, DNAJC17, CYP7B1, CBL, CYP2R1, DNAJC7
